Gene set: CPC005 A375 6H-fluocinolone acetonide-10.0
Species: Homo sapiens
Database: Enrichr library LINCS L1000 Chem Pert
Set type: genes differentially expressed after treatment with a drug or compound
Resource: https://clue.io/

Up-regulated or higher (70):
ECPAS, KLHL9, TRIM13, CALM1, CAPG, DNAH3, CLN3, GAPDH, ENDOU, ARID5B, DYRK1B, CEP68, RENBP, EPB41L2, POLR2I, TAF6, NPAS2, APBA1, ADRA2B, ATG3, CDC14B, EEF1D, IL6ST, ZWINT, ZDHHC11,
JUN, CACNB1, CCNC, APOBEC3A, INF2, CYP1A2, CLU, FAIM, GCLC, KDM3A, ZXDC, EGFR, ACTL7B, RELB, PGAM1, EBP, APMAP, MIA2, AP2S1, SIKE1, IDH3G, ZXDB, SPATA6, CHAC1, TXNRD1,
EPOR, CHML, ATP2C1, MKNK1, APOBEC3B, IFRD1, MYO1F, SLITRK2, CYP51A1, ARID4B, CACNA1I, PCM1, ADH5, NCR1, ACTL8, FBXL12, ITCH, ENSA, ATP2B2, EXOSC4

Down-regulated or lower (90):
ABHD2 ACADL ACOX1 ACRV1 ADAM20 ADAMTS9 ADSS2 AKAP1 AKR1C1 AKT1 ALG8 ANO10 AP3S2 ARHGAP25 ATP2A3 ATXN1 AURKA BAP1 BAX BAZ2A BCAR3 BMP7 BPESC1 BTD CACNB2
CARMIL1 CCDC22 CCDC7 CD1B CDH17 CDKN2D CDT1 CLDN7 CMAS CTTN CYLC1 DHRS11 DHRS2 DLEC1 DPYD DR1 DSCR4 EPB41L1 FBXO2 GJB5 GNA15 GP9 GPD2 GTF2H3 GUCY1B1
HDC HLTF HSPA1A HSPG2 IGFBP1 IGHM ITGB3 KCNQ2 KLHL35 LOC644450 MAPKBP1 MAST2 MBNL1 MVB12B NALF2 NPY NR2F6 NR3C1 NTRK2 PAK1 PLEKHJ1 PMPCA PNLIPRP2 PTK2B RAB4A
RALGDS RARB SGF29 ST3GAL5 ST3GAL6 XK XPNPEP2 ZNF821 ZNF83 ZNF839 ZNF862 ZNF91 ZPBP ZSCAN12 ZYX
